PF-06260933_MIA PaCa-2
Homo sapiens, Harmonizome dataset Tahoe Therapeutics Tahoe 100M Perturbation Atlas

PF-06260933 perturbation in MIA PaCa-2 cell line (Tahoe Therapeutics)

Set type: drug perturbation
Association: gene-drug perturbation associations by differential expression of gene following drug perturbation
Measurement: gene expression by RNA-seq

Increased expression (100):
PSD3, GBE1, SLC4A7, IMMP2L, CAPRIN2, WWTR1, MACF1, TM4SF1, RASSF8, RUNX1, FMNL2, BCAR3, ASAP1, ATP2B4, TSC22D1, PDE10A, PODXL, AGAP1, KMT2E, CMIP, LOXL2, ITGB1, RERE, BIRC3, ERC1,
KDM4C, EHBP1, ANGPTL4, BNIP3L, TP63, SDK1, PLEKHA4, DNER, TNS3, TXNRD1, ZDHHC14, VEGFA, USP34, IGF2BP3, DST, IL1RAPL1, KCNMA1, ARHGAP5, SMYD3, RNF213, GNGT1, PYGL, NPAS2, HIVEP2, ASAP2,
ITPR3, DENND1A, SMAD3, THSD4, NEK10, HIVEP3, ZSWIM6, TBC1D22A, RAPH1, KTN1, ZBTB38, AGTPBP1, ZMIZ1, PTPN12, CAPN2, DOCK1, SLCO1B3, SERPINA3, ZC3HAV1, CSNK1A1, VMP1, LPIN1, YEATS2, CXCL8, GPATCH2L,
ANO6, RALGAPA2, MCL1, FLNB, EIF4G3, ARFGEF3, JUN, AMPD3, RIGI, TMTC2, CD44, MCTP1, ANTXR2, RFFL, RCOR1, HOMER1, UACA, SLCO4A1, HIVEP1, GSK3B, PRKCE, SFPQ, SDCCAG8, MYCBP2, GYS1

Decreased expression (100):
GAPDH, HSPA5, VIM, PTMA, HSP90B1, TMSB4X, TMSB10, FTL, GARS1, CANX, RPL35A, HSP90AA1, PABPC1, TPT1, RPS8, NUCKS1, ERO1A, MAP1LC3B, RPS6, RPLP0, CENPF, YBX1, RPL12, EIF1, TOP2A,
MT2A, TXNIP, RPLP1, ARL6IP1, TOP1, TMEM123, KLF6, HSP90AB1, RPS24, NPM1, DLG1, LOC112694756, ACTG1, WDR45B, ZNF217, GOLGA4, RPL5, HSPD1, KDM3A, HMGA1, TRA2A, PRKDC, SRGN, RPS19, CALR,
HSPA9, CALM2, AHNAK, VDAC1, SLC25A36, RPL34, TAF1D, RPL19, MATR3, PGK1, GNAS, RPL17-C18orf32, RPS14, SMC4, H1-0, HMGB2, KHDRBS1, ARID4B, DEK, SF3B2, NOP58, SCD, LMAN1, SEPTIN7, VPS26A,
PIK3C2A, OLA1, RPL32, RAB1A, RPL26, TUBB, ADGRG6, MT1E, RPS25, YWHAZ, RPL8, NAP1L1, ZNF292, ANLN, MT1X, PPP2R2A, MARCHF6, WASF2, RACK1, S100A9, NPEPPS, PDIA3, IARS1, MYL12B, NPR2
